# 3d BDZ

Organism: Rattus norvegicus
Source: Enrichr library TG GATES 2020
Set type: genes differentially expressed in rat or human cells and tissues after a compound
Resource: https://toxico.nibiohn.go.jp/english/

Genes (227):
Ccnb1, Gstt3, Sesn2, Cyp17a1, Cidea, Fnip2, Phf6, Akr7a3, Eci1, Abhd2, Nipal2, Akr1c3l1, Cdk1, Aig1, Itgb3bp, Ube2t, R3hdm2, Adam15, Spin2b, Crybg2, Mnd1, Plk1, Tceal1, Rfc4, Cyp2j4,
Lrtm2, Gadd45a, Tomt, Hibch, Rexo4, Tagln, PRSS43, Kif22, Plk4, Hdc, Gpx2, Acot9, Tkfc, Ncapd2, Tspo, Serpine2, Tent5c, Zwint, Prc1, Enpp5, Fabp5, Adh7, Cenpf, Cdkl5, Cenpn,
Cxadr, C2cd2l, Tubb6, Impa2, Top2a, Scd, Acot1, Slco1a4, Gbp2, Eif4ebp3, Pter, Mmd2, Ppp2r1b, Adh4, Arpp19, Ech1, Sbk1, Mgmt, Kif20a, Lrp3, Pla2g12a, Ano7, Ccna2, Crat, Cystm1,
Anxa2, Ca5b, Cd44, Bag3, Twnk, Hsd17b2, Miox, Herc6, Csrp2, Evc, Ccnb2, Tk1, Ugt2b1, Acot4, LOC100911030, Nusap1, Adh1c, Krt87, Arhgap11a, Hmmr, Rpa2, Cdca3, Cdca2, Decr2, Atf3,
Aspm, Pklr, Gsr, Psmd14, Acaca, Kntc1, Birc5, Rhbdf1, Slc66a3, C18h18orf54, Adgrg2, TIC1, Anxa7, Rex1bd, Hsdl2, Lgals3, Ppm1k, Klf6, Pabpc1l2a, Stac3, Me1, Cacna1f, Tusc3, Obp3, Yars2,
Saxo6, Ubash3a, Aldh1b1, Mbp, Slc39a10, Uhrf1, Aldh1a1, Pex11a, Gsta3, Eeig2, Ly96, Cyp1a2, Zeb2, Bbs5, Slc2a5, Hscb, Vnn1, Ndc1, Iqgap3, Ehhadh, Apoa4, Zdhhc23, Ttc8, Ugt2b34l1, Anxa3,
Atf5, Crem, Cxcl9, Atp5if1, Zwilch, Rrm1, Pilra, Lurap1l, Acot2, Ttk, Glyatl2, St3gal1, Pttg1, Nap1l1, Shcbp1, Sgk1, Pbk, Zdhhc2, Kif23, Acyp2, Cdc20, Extl1, Cenpw, Ednra, Vwa8,
G2e3, Irgq, Slc3a2, Melk, Rtn4rl2, Cyp4a3, Camk2d, Ca1, Jun, Smc2, Coq5, Cyfip2, Rtn4, Tyms, Ncaph, Ska1, Lmnb1, Prnp, Tmem38a, Hadhb, Bub1, Ephx1, Spmip11, Decr1, Ube2c,
Spp1, Aldh1a7, Slc43a1, Gnai3, Ifgga2l1, Cenpk, Depdc1, Cyp4a1, Osbpl3, S100a6, Ect2, Foxh1, Psmb4, Hopx, Spc25, Osgepl1, Pbsn, Knstrn, Metap1d, Tsc22d1, Mad2l1, Hsd17b6, Mrps18b, Fastkd2, Fasn,
Cdca5l1, Crot
